GSE158834 10 V 9 PALMITIC ACID HUMAN
Homo sapiens, Enrichr library RummaGEO DrugPerturbations 2025

Study: GSE158834
Set type: genes differentially expressed after treatment with a drug or compound
Resource: https://rummageo.com/

Up-regulated or higher (1203):
AAK1, ABCB1, ACAD11, ACHE, ACOT9, ACTN2, ACVR1, ADAMTS1, ADM, ADNP2, AFF4, AFTPH, AGAP6, AGAP9, AGO4, AHI1, AKAP17A, AKAP8, AKAP8L, AKIRIN2, AKNA, ALAS1, ALDH1L2, ALG2, ALG5,
AMMECR1L, AMOTL2, ANAPC10, ANKHD1, ANKRD1, ANKRD10, ANKRD11, ANKRD12, ANKRD36C, ANXA1, ANXA2, ANXA3, AOC2, AP3D1, APBB1, APLF, ARC, ARCN1, ARF1, ARF4, ARFGAP3, ARFGEF1, ARFGEF3, ARHGAP21, ARHGAP23,
ARHGAP32, ARHGAP39, ARHGEF2, ARHGEF5, ARID4B, ARID5A, ARIH2, ARK2N, ARL13B, ARL5B, ARMCX3, ARMCX5, ARPC1B, ARRDC3, ARRDC4, ASAP1, ASGR1, ASXL1, ATAD3B, ATE1, ATF3, ATF6, ATF7IP2, ATG13, ATOSA,
ATP8B2, ATRX, ATXN7, AUP1, AXIN1, AZIN2, BAG3, BAIAP2, BAZ2B, BBC3, BCL10, BCL6, BEST1, BET1, BEX2, BEX4, BEX5, BHLHA15, BHLHE40, BICD1, BLOC1S3, BLTP3B, BOD1, BRD1, BRD2,
BRD4, BRIP1, BRPF3, BRSK1, BTAF1, BTG3, BTN2A1, BUD31, C11orf96, C2CD2L, C6orf141, CA13, CACNB4, CALCB, CALCOCO2, CALR, CAMLG, CAMTA1, CANX, CARS1, CASP8, CBX4, CCAR1, CCDC112, CCDC149,
CCDC150, CCDC163, CCDC174, CCDC18, CCDC186, CCDC40, CCDC47, CCDC50, CCDC66, CCDC9, CCN2, CCNB1IP1, CCNC, CCNI, CCNJ, CCNL1, CCNL2, CCP110, CCPG1, CCSER2, CD55, CDC25A, CDC42EP1, CDC6, CDH12,
CDK11A, CDK13, CDK20, CDK2AP2, CDK5RAP3, CDK7, CDKN1B, CDKN2AIP, CDKN2D, CDPF1, CDR2, CDR2L, CDV3, CEBPB, CEBPG, CECR2, CELSR3, CENPE, CEP112, CEP120, CEP152, CEP295, CEP57, CEP85L, CEP89,
CEP95, CFAP73, CHD1, CHD9, CHIC2, CHMP1B, CHPF, CHPF2, CIRSR, CITED2, CKAP4, CLCN4, CLDN15, CLHC1, CLIC1, CLINT1, CLIP4, CLK3, CLK4, CLPX, CNOT10, CNTRL, COBLL1, COG3, COL12A1,
COLEC11, COLQ, COPA, COPB1, COPB2, COPE, COPG1, COQ10B, CPEB2, CPEB3, CPEB4, CREB3L2, CREB3L4, CREB5, CREBRF, CREBZF, CRELD1, CRELD2, CREM, CRTC2, CRTC3, CSGALNACT2, CSNK1A1, CSNK2A2, CSPP1,
CSRNP1, CTDP1, CTNNAL1, CTNND2, CWC25, CXCL1, CXCL2, CXCL8, CYLD, CYP27B1, CYTH1, DARS1, DCAF10, DCAF12, DCP1A, DCUN1D2, DCUN1D5, DDIT3, DDIT4, DDOST, DDX39A, DDX39B, DDX49, DDX50, DDX56,
DEDD2, DENND4A, DERL3, DHRS2, DIAPH3, DMWD, DNAH12, DNAH14, DNAH17, DNAH3, DNAH6, DNAJB11, DNAJB5, DNAJB9, DNAJC10, DNAJC2, DNAJC25, DNAJC3, DNPEP, DOCK3, DONSON, DORIP1, DPAGT1, DPP8, DRC8,
DSCAM, DUSP10, DUSP12, DUSP14, DUSP16, DUSP5, DUSP6, DUSP8, DVL3, DYM, DYNLT3, DYRK1A, E2F5, ECPAS, EDEM1, EDEM2, EGR1, EGR2, EGR3, EGR4, EHBP1L1, EIF1, EIF1B, EIF2A, EIF2AK3,
EIF2S2, EIF3A, EIF3J, EIF4A2, EIF4EBP1, EIF4G3, ELF4, ELOF1, ELP2, EMILIN2, EMP3, ENKD1, ENTPD7, EPC1, EPCAM, EPHA2, EPM2AIP1, ERCC5, ERI2, ERLEC1, ERN1, ERO1B, ERP44, ERRFI1, ESCO1,
ESRP1, ETF1, ETV1, ETV3, ETV4, ETV5, EXOSC1, EXOSC8, EZH2, FA2H, FAF1, FAM13B, FAM169A, FAM174B, FAM184A, FAM193A, FAM193B, FAM204A, FAM219A, FAM53C, FAM76B, FANCF, FBLL1, FBRS, FBXL6,
FBXO16, FBXO38, FBXO42, FBXW4, FHIP2A, FICD, FIP1L1, FKBP14, FKBP2, FNBP4, FNDC3B, FNDC7, FNTA, FOS, FOSB, FOSL2, FOXD1, FOXD3, FRA10AC1, FRG2B, FSD1L, FTSJ1, FUT1, FUT3, FYCO1,
GAB2, GABARAPL1, GABPB1, GABRR2, GADD45A, GADD45B, GADD45G, GALK2, GARRE1, GARS1, GCC1, GCFC2, GCLC, GCNA, GDF15, GFI1, GFPT1, GGNBP2, GHITM, GK, GKAP1, GLIS3, GLRX, GLRX3, GLS2,
GMNN, GMPPA, GMPPB, GNL2, GNL3, GOLGA2, GOLGA3, GOLGA4, GOLGA8A, GOLGA8B, GOLGA8H, GOLGB1, GOLPH3, GOLPH3L, GOLT1A, GORASP2, GPAT3, GPATCH2, GPBP1, GPR3, GPRC5A, GPRC5C, GPT2, GRAMD1A, GRIPAP1,
GTPBP2, H2BC11, H2BC15, H2BC26, H3-7, H4C15, HAPSTR1, HAX1, HBEGF, HBP1, HBS1L, HDAC5, HDLBP, HECA, HERPUD1, HEY1, HEY2, HFM1, HID1, HIVEP2, HM13, HMOX1, HOMER1, HOOK2, HOXB2,
HROB, HSF2, HSP90B1, HSPA13, HSPA14, HSPA5, HSPB8, HYLS1, HYOU1, IBTK, ICA1, ID4, IDE, IER2, IER3, IFFO2, IFRD1, IFT57, IGBP1, IKZF5, IL6R, INHBA, INO80, INO80D, INPP1,
INPP5E, INSC, INTS12, INTS13, IQCB1, IQGAP3, IRF1, IRF2BP2, IRS2, IRX4, IRX5, ISG20, ISL2, ITPKC, ITSN2, JMJD1C, JMJD6, JMY, JPH3, JUN, JUND, KAT6A, KATNA1, KCMF1, KCTD13,
KDM3A, KDM5B, KDM6B, KDM7A, KDSR, KHDC4, KIF1A, KIF20B, KIF5C, KLF4, KLF6, KLF9, KLHDC7B, KLHL24, KMT5B, KPNA4, KRABD5, KRT10, KRT18, LAMB3, LARP1B, LARP6, LARS1, LATS1, LEMD2,
LIG4, LIN37, LIN54, LMAN1, LMNA, LOC102724023, LOC102724560, LONP1, LRCH2, LRIF1, LRP12, LRRC37B, LRRC49, LRRC59, LSM14A, LSR, LTK, LTN1, LTV1, LURAP1L, LYSMD3, LZTFL1, LZTS1, MAF1, MAFF,
MAFG, MAFK, MAGT1, MAMLD1, MANF, MAP1LC3A, MAP1LC3B, MAP2K2, MAP3K10, MAP3K14, MAP3K15, MAP3K2, MAPK8IP3, MAPRE3, MARCHF5, MARCHF7, MBD1, MBD4, MBNL2, MCFD2, MCOLN3, MCTP2, MCTS1, MED10, MED26,
MEF2A, MEF2D, MELK, MEX3C, MFSD2A, MGAM, MIA3, MIB2, MID2, MIDEAS, MIER1, MIMS1, MIS12, MLH1, MMAB, MMP1, MMP10, MOGAT2, MOK, MORC3, MORF4L2, MPHOSPH10, MRPL58, MSL2, MSTO1,
MSX1, MTDH, MTHFD1L, MTMR1, MTMR10, MTPAP, MTRF1L, MTRR, MUS81, MXD1, MYADM, MYDGF, MYEF2, MYO1D, N4BP2, N4BP2L2, NAF1, NANS, NARS1, NBR1, NCAPG, NCOA7, NDC80, NDUFA2, NDUFV3,
NEDD4L, NELFE, NFATC1, NFE2L2, NFIL3, NFKB1, NFKB2, NFKBIA, NFKBIB, NFKBIL1, NFKBIZ, NFU1, NFXL1, NHS, NHSL1, NIBAN1, NKAP, NLRP4, NOL7, NOL8, NOMO2, NOP58, NPIPB4, NR4A1, NR4A2,
NRIP1, NSD3, NSMCE3, NSRP1, NSUN6, NT5C2, NUCB2, NUP153, NXF1, ODAD4, ODR4, OGT, OLIG2, OPTN, OSBP, OSBPL2, OSBPL6, OSER1, OSTC, OSTN, OTUD1, OTUD5, OTUD7A, OTUD7B, OVGP1,
P4HB, PAIP2, PALLD, PAPPA2, PARD3, PARP6, PAX5, PAXBP1, PCDHB16, PCMTD1, PDCD7, PDIA3, PDIA4, PDIA5, PDIA6, PDZD8, PEA15, PEAR1, PELI1, PER2, PEX13, PEX5L, PFDN4, PGM3, PGR,
PHF1, PHF20L1, PHF21A, PHF21B, PHIP, PHLDA2, PIBF1, PIGA, PIH1D1, PIK3C3, PIK3CA, PIP5K1A, PITPNM1, PJA1, PJA2, PLAA, PLCXD2, PLEKHG2, PLEKHM2, PLK4, PLP2, PLPP5, PMAIP1, PMM2, PMS2,
PNKP, PNO1, PNPLA8, PNRC1, POC5, POLG2, POLI, POLR1D, POLR3C, POLR3E, PPIB, PPIG, PPM1B, PPP1R15A, PPP1R3F, PPP2R2C, PPP2R5B, PPP3CA, PRDM16, PREB, PRKCZ, PRNP, PROSER1, PRPF38B, PRR14,
PRSS16, PSMC4, PSMD14, PTGS2, PTRH2, PTX3, PVR, PYCR1, PYGM, RAB1A, RAB24, RAB32, RAB39B, RAB5A, RABAC1, RABGGTB, RAI1, RAP1GAP2, RAP2A, RAPGEF2, RARA, RASEF, RASSF1, RB1CC1, RBAK-RBAKDN,
RBBP6, RBM15, RBM39, RC3H1, RCAN1, RCN1, RCOR3, REL, RELB, REPS1, RFX3, RGL2, RGS16, RHEBL1, RHOB, RHOQ, RIMS2, RIOK1, RIOK3, RIPK2, RLIM, RMC1, RNASEH2A, RND3, RNF111,
RNF113A, RNF122, RNF141, RNF145, RNF146, RNF181, RNF44, RNF6, RNMT, RP9, RPGR, RPL30, RPN1, RPP38, RPS6KB1, RRAD, RRBP1, RRP12, RSF1, RSL1D1, RSPH3, RSRC2, RTL8A, RUFY1, RUNX1,
RUSF1, RWDD1, RWDD2A, SACK1G, SAMD4A, SAMD8, SARS1, SBDS, SCAF4, SCAF8, SCG3, SCN3B, SCRN1, SCYL1, SDAD1, SDC4, SDCBP2, SDF2L1, SEC11C, SEC13, SEC23B, SEC24A, SEC24D, SEC31A, SEC61A1,
SEC61B, SEC61G, SEC63, SEL1L, SELENOK, SELENOS, SENP2, SENP6, SEPHS2, SERP1, SERPINB8, SERPINB9, SERTAD1, SESN2, SETD4, SETD7, SETX, SF3B2, SGCE, SGCZ, SGK1, SGMS2, SH3BGRL, SHC2, SHCBP1,
SHISA4, SIAH2, SIK3, SIL1, SIRT1, SKA1, SLC10A7, SLC12A4, SLC19A1, SLC1A4, SLC25A23, SLC25A25, SLC25A32, SLC2A14, SLC33A1, SLC35B1, SLC35G2, SLC36A4, SLC38A1, SLC39A6, SLC39A7, SLC3A2, SLC7A1, SLC7A11, SLC7A5,
SLC9D1, SLCO5A1, SLFN11, SLK, SLTM, SLU7, SMAD1, SMAD4, SMARCA1, SMC3, SMC4, SMC5, SMIM29, SMOX, SMPX, SND1, SNX15, SNX16, SNX5, SOCS4, SOCS6, SPAG9, SPCS2, SPMIP4, SPRED2,
SPRED3, SPRR2D, SPRY2, SPRY4, SPSB3, SPTY2D1, SQSTM1, SREK1, SRP19, SRP68, SRPRA, SRPRB, SRPX2, SRXN1, SSR1, SSR2, SSR3, SSR4, STAT5B, STC2, STK24, STOX2, STT3A, STX3, STX5,
STXBP5, SUCO, SUGP1, SULF1, SUPT20H, SUPT3H, SUPV3L1, SURF4, SVIL, SYCP2L, SYNGR3, SYP, SYTL5, SYVN1, TAB2, TAB3, TAC1, TAF1D, TAF3, TAF4B, TANK, TAOK1, TARS1, TASOR2, TATDN1,
TAX1BP1, TBC1D23, TBC1D3L, TBC1D9, TBL2, TBPL1, TCEAL9, TCF12, TENT2, TENT4A, TERF2IP, TES, TESK1, TFE3, TFG, TFPI2, TFPT, TFRC, TGFB1, TGIF1, THAP5, THAP9, THOC1, TIAL1, TIMM17A,
TIMM23B, TIMM44, TIMM9, TJAP1, TLCD5, TLK2, TLNRD1, TM9SF3, TMBIM1, TMED2, TMED7-TICAM2, TMED9, TMEM161B, TMEM198, TMEM214, TMEM39A, TMF1, TMX3, TNF, TNFAIP3, TNFRSF12A, TNFRSF1A, TNFRSF9, TNNC1, TOM1L1,
TP53BP2, TP53INP2, TPP2, TPT1, TRA2A, TRAPPC10, TRAPPC8, TRIB3, TRIM11, TRIM26, TRIM27, TRIM39, TRIM5, TRMT11, TSC22D2, TSLP, TSPYL2, TSTD2, TTC17, TTLL7, TUBE1, TVP23C-CDRT4, TXNDC11, TXNDC5, TXNL1,
UAP1, UBA5, UBALD2, UBE2D2, UBE2J1, UBE2Q1, UBE2R2, UBXN4, UFL1, UFM1, UFSP2, UGDH, UGGT1, UHRF2, UIMC1, UPP1, USO1, USP21, USP3, USP36, USP47, USP53, USP6NL, USP7, USP8,
UTP14A, UTP23, VEGFA, VEZF1, VGF, VSIG2, WAC, WAPL, WARS1, WDR13, WDR26, WDR45, WDR47, WEE1, WHAMM, WHR1, WIPI1, WNK4, WNT3, WRN, WTIP, WWOX, XBP1, XIAP, XPOT,
XRCC2, YBX3, YIPF2, YJU2B, YKT6, YME1L1, YPEL3, YPEL4, YPEL5, YRDC, YY1AP1, ZBTB10, ZBTB2, ZBTB21, ZBTB43, ZBTB7B, ZBTB8A, ZC3H11A, ZC3H12A, ZC3H7A, ZC3H8, ZCCHC12, ZCCHC7, ZCCHC8, ZDBF2,
ZEB1, ZEB2, ZFAND1, ZFAND2A, ZFAND3, ZFAND5, ZFP36, ZFP36L2, ZFP69B, ZFP91, ZFTRAF1, ZIK1, ZKSCAN2, ZMYM5, ZNF146, ZNF155, ZNF165, ZNF181, ZNF205, ZNF222, ZNF227, ZNF254, ZNF263, ZNF274, ZNF275,
ZNF285, ZNF3, ZNF34, ZNF354A, ZNF367, ZNF37A, ZNF429, ZNF43, ZNF430, ZNF432, ZNF433, ZNF441, ZNF451, ZNF461, ZNF491, ZNF501, ZNF518B, ZNF529, ZNF550, ZNF585A, ZNF595, ZNF622, ZNF654, ZNF655, ZNF671,
ZNF674, ZNF675, ZNF697, ZNF700, ZNF711, ZNF726, ZNF730, ZNF768, ZNF777, ZNF83, ZNF841, ZNF85, ZNF853, ZNF878, ZNF91, ZNF92, ZNF93, ZNG1E, ZNG1F, ZPR1, ZRANB1, ZSCAN12, ZSCAN16, ZSCAN29, ZSWIM4,
ZSWIM6, ZUP1, ZYX

Down-regulated or lower (1258):
TSPO, PACS2, CYB5R3, FUS, ZC3H7B, CYB5R5, CBX1, ENTPD5, PTGER2, ENSA, PPIF, NYNRIN, GID8, CKMT1B, YWHAB, BID, PRDX1, ADAM22, GLG1, TTC19, SPECC1L, RBM8A, PRPF8, RTCB, MAP3K5,
TMT1A, APOBEC3C, USP13, POU3F3, AREL1, CTSB, CPNE7, NDUFB1, MRPL37, SAMM50, HSPA8, SMOX, MYBBP1A, SMARCD1, FDXR, RAB5B, SIGMAR1, COL6A1, TMEM256, DYRK2, BCR, BCOR, TYMS, RPL6, ASB13,
TIMELESS, ZNF185, IGSF8, ITGA2, IARS2, RABL6, TBC1D2B, HDGF, GTPBP6, PSMA7, LARGE1, PFN2, APEH, PHB2, ENPP2, MSMO1, FDFT1, CCT6A, STMN3, MRPL12, GNPDA1, NEK9, EML1, COX6A1, MARCKSL1,
LHPP, EIF3I, SLC6A8, TMEM131L, ANAPC7, GAA, SLC5A3, APLP2, PPT1, TOM1L2, XRCC5, NREP, ARL2, PBX1, GGCX, MRPL41, BLOC1S1, ZNF551, RPL26, BEX3, YWHAQ, MED14, GSTZ1, MRI1, TSFM,
TMEM179, RND2, KIT, FN3KRP, KIF1C, GPX3, ARPC3, SPPL3, BSG, ECI2, RBM14-RBM4, AKR7A2, CALM3, CCDC134, M6PR, ZDHHC12, COPG2, TAX1BP3, STEAP3, NUDCD3, SUMF1, GLYAT, QDPR, SPRYD4, ADIPOR2,
PPIL2, EXOC2, TNFRSF19, PEX19, LAMC1, SPC24, HMGN3, KCNJ8, CSDE1, ABCD3, GLUL, MLST8, PFDN5, PFKM, CPSF6, CHML, DPY19L1, VPS41, GATC, PHGDH, UCK2, PCMTD2, PRUNE1, MRPL55, MAP2K4,
DAZAP2, PITRM1, TCTN3, JCAD, SEPTIN9, HIRA, KHK, MRPL16, GLDC, CHST3, PDGFD, FKBP10, CTNNB1, DGCR6L, VTI1B, DARS2, THRA, FOLH1, PIGT, AKT2, SNU13, EMC10, FRMD6, VASH2, AGPAT5,
DHRS4L2, FNIP2, WDR77, BMAL2, IRS4, SDC3, TGOLN2, EEF1G, UBE2G1, DNAJC8, TBCD, UXT, CINP, SUMO2, PPP1R14C, ALDH9A1, SLC25A37, ATP5F1E, PTDSS1, CSTF3, NAP1L4, APMAP, GNPTAB, BCAT2, STMN1,
DVL2, EBF2, NALCN, VMA12, TLN2, GHR, ALKBH5, XPO1, SF3B3, PCBD1, ZFYVE21, PIP4K2C, NUP205, NCOA3, ALDH7A1, FADS2, GPS1, FGD6, PDCD6, DNM1L, SAMHD1, S100A9, PFKL, MED24, SMC1A,
EXTL3, POLD2, ATP6V0E2, TGFBR3, ALDH4A1, HSPD1, NPC2, POU3F2, PTGFRN, PDAP1, RAN, CYB5R1, GABARAP, STK25, SLC5A6, CDKN2C, HSP90AA1, UQCR10, XPO7, MED31, ASIC1, ARHGAP44, NME1, INTS9, DPYSL3,
LANCL1, CLPTM1, RRP7A, TENM3, TOMM40L, S100A10, NETO2, MMAB, TRIP13, ADAR, OGDH, TARS2, ADGRL2, EMG1, ANKFY1, POLR3H, ATP5PD, GXYLT1, NOP10, FAABTP, ANXA6, SH3D19, NPPC, IPO8, ACTR10,
UBE2L3, TDP1, DDX54, CERK, SLC37A4, EHMT2, SDHA, MECR, MYH10, ILF3, COXFA4, SRSF6, PALS1, YBX1, POLR1B, SUMF2, CASP2, TNFRSF10B, WSCD1, RTN4R, LY6E, CAP1, PCYOX1L, PON2, MTUS1,
GSTP1, F2R, UROD, G6PC3, CHD1L, RABL2B, GDF11, ALDH5A1, GBA1, SLC25A11, DDB1, PCNX4, TUBA1A, FAM120C, ALDH3A2, NELFCD, CTSC, PLD3, LRRTM4, TYSND1, NASP, GALNT18, VPS53, LMNB1, SLC25A23,
U2AF2, POLE2, BLTP2, SEPTIN6, METAP2, UBB, MPDU1, NTN1, OTULINL, SART3, PGAM5, TOMM20, IGFBP2, MANEAL, SOD1, CCT3, DDX24, ICMT, LGALS3BP, SLC38A4, EPHX2, PPP5C, DIABLO, NDUFB7, C2CD5,
VASH1, ZNF772, SLC25A15, SLC40A1, COL14A1, MYOM2, SMUG1, BZW2, ARHGAP19, RBBP4, HOXA13, EFTUD2, FAM171A1, VPS33A, SEPTIN8, SNRPD2, PPY, TUBB, SNRPC, EFNB3, EGLN3, DCXR, USP18, PLCG2, UBE3B,
RPL23A, NAGLU, ZHX3, FRMD8, GPRC5B, PSMA6, GUCD1, CCNE1, GNS, HS2ST1, RTL6, PITPNA, HMGN1, BBS2, SULT1A1, CDK5, RANGAP1, AP2M1, INSIG1, TRUB2, SUPT16H, GINS2, POLDIP3, MPP2, SH3PXD2B,
TTC38, FKBP3, PRDX2, CADM1, WLS, HPS4, TAF11, TTC5, ULK3, OTUB2, IGFBPL1, PCCB, IGSF3, ATP5F1B, ELP3, ERI3, CDH19, TALDO1, HIBADH, FGF13, NLRP2B, RASL10B, UNG, TTLL12, UCP2,
EIF4A1, PPIA, PCYT2, PEX11B, PSMB4, KAT2A, SCIN, DDX47, POP5, ENTPD4, CORO1C, CBX2, APRT, GAPDH, BTBD6, PSMD5, AKAP12, PLPP3, SQLE, PRXL2A, ARF3, IDH2, MCM3, SPECC1, CACYBP,
ACLY, CHDH, EIF2S3, LIMCH1, TCF19, EIF4A3, MAPK1, CDH2, GALNT10, NDUFS2, ATP5MC1, VDAC3, SORL1, DPYSL2, SDC2, SFPQ, ERLIN2, PCOLCE2, FSTL1, HSBP1, PYGL, FGFR3, DDR2, KAT14, ZNF286A,
EIF4E2, TMEM161A, SPAG7, PDHA1, CNTROB, GET3, HNRNPA1, DPYSL5, HMGA2, NDUFA3, GPC3, MCRS1, ERI1, CKMT1A, ACADS, ALDH2, CRKL, PTPRU, SLC16A10, SNRNP25, LSM4, MED20, TNFAIP8, EFCAB14, PPM1H,
PUF60, CD46, ACAA1, SUCLG2, NUCKS1, CCAR2, COX7C, EIF2B1, ACOT2, NT5C3B, SCO2, DPP3, LTA4H, CLPB, NDUFS5, COASY, UBE2C, PXMP2, PMPCA, LGI2, GM2A, TSC22D3, TSPAN3, RPS9, FLRT2,
TMSB4X, C1QBP, CTPS1, ESYT1, TIMM22, CSE1L, ADH5, SRSF9, DAAM2, BCKDHA, FBLN1, RBM23, TMTC1, ALDOC, XPR1, PTGES2, EXD2, PSEN1, MBTPS1, MAN2B1, PGAP3, RCAN3, METTL3, FOXN3, CRYZ,
AFF2, RUVBL1, LGMN, UBA1, NRSN2, C14orf119, CLUH, SNX7, TOP3A, ZMYM3, CA2, COL5A1, TOMM22, CYB5A, GEMIN4, LAMB1, CARS2, RBM12, AKAP1, SOX11, RMDN1, ERH, RNASEK, COL6A2, FUCA1,
RBFOX2, IGFBP5, PTPRZ1, GALNT14, SULF2, BACC1, HOXA9, TUFM, KCNK2, CHMP7, PABPC4, ETFB, ALX4, TXNDC17, RNF187, EBPL, NABP2, METAP1, TRAP1, YARS2, STIP1, TNFRSF11A, MVK, SLC35A4, TRIM28,
MAN2B2, GLB1, PIGS, PGAM4, ACD, UQCRC2, ARL6IP1, TRAPPC1, TNFRSF10D, F11R, CNTNAP2, ERGIC3, ATP5MC2, WNT5A, PSME1, NEFL, SENP3, YWHAE, ADISSP, PFN1, ESYT2, CCND1, KCNS3, BPHL, NIPSNAP1,
DRG2, HADH, ZNF354C, H2AZ2, PRKCH, MSN, NOC2L, MRM3, CGN, SLC25A5, EPHA7, SESN1, HOXB13, UBE2N, RIN3, CD99, GLE1, SYCP2, NLN, CPVL, DHCR7, TEDC2, PALD1, RRM2, DIXDC1,
PCDHGA11, ALDH6A1, NAA38, DDX23, CNOT7, PAFAH1B3, MSH6, ECH1, FXN, DBI, SMAD6, SPARC, LDLR, CBX5, SLC43A2, DEGS1, QPRT, ID3, DCAF11, MVD, COL4A1, FANCD2, LONRF1, PSPC1, AP1B1,
CDCA2, NRDC, POMGNT1, GABRB3, SEPTIN11, GOT2, CELSR1, NONO, CYB5D1, DCAKD, UBR7, SKP1, KDELR2, KDM2B, TSPAN6, SUOX, AURKB, SMOC1, RANBP1, SESN3, ADAMTS17, HDAC3, ADI1, H4C15, FTSJ3,
C12orf43, FNDC10, SMARCB1, RPP25, SMYD4, DMAC2, HDHD5, RTN1, SFRP1, EFNB1, UBAP2L, TLCD3A, INTS10, UTP20, PEG10, LRATD2, SERTAD4, NME2, AKT1, PCYOX1, KREMEN1, CA12, TIMM50, RHOBTB2, UBL4A,
JKAMP, TRIM25, LYPD6, TUBA1B, SLC7A2, GTF2H5, LARS2, MTHFD1, UBTF, FAM234B, FECH, PTGES3, HOXB6, CDH11, ZBTB12, SIX1, CCDC85C, VPS72, MCM4, RNF157, SFTPA2, COQ8A, ATP2B4, PRDX3, NDUFB10,
LMBR1, CCDC3, COX15, ACTG1, ATP11C, VCL, SLC29A1, SCD, SCARB1, ATP5MC3, LYPD1, ST13, CLSPN, UBE2V1, PFAS, DNAJB1, PI4KA, ARMC6, DOCK4, LIX1L, GTF2I, SDHC, SLC35B2, FKBP4, NUP107,
UFC1, SOX12, GSTK1, MXRA7, COMMD9, HOXC11, SLC25A39, CD320, PKM, UNC5D, ADAMTS15, KLHDC3, MTCH2, CDK16, PTK7, CLN6, JPT2, GPX1, INTS1, PAQR5, VCAN, LPCAT3, MMP16, PAPSS1, C1orf115,
ADPGK, RABEP1, NT5DC2, ERGIC1, MAT2A, CNPY2, PIK3R3, NF2, TSPAN9, COMMD4, POLR1A, LAMTOR1, SERF2, NEIL2, FANCI, ATXN7L3B, LLPH, ABHD14B, ELAC2, RTL10, SRSF2, EIF3L, AHSA1, SEC14L3, PAFAH1B1,
NUP133, RNPEP, MRPS7, GALP, POTEF, CALM1, NFS1, ASAH1, ANAPC5, NUP210, CDK4, FAM120B, HSP90AB1, UHRF1, GRN, FABP5, ALG6, PPP2R1A, ARRB2, SPON1, CLSTN3, RITA1, TMBIM6, RPL28, SLC25A3,
COPS3, CIAO1, CD99L2, UNC13B, REEP6, FAM20B, TFCP2, RBM10, ENPEP, CNTN1, PRMT5, MRPL30, FASTKD4, BRI3BP, TMEM237, SLC20A1, FUT8, MDH2, MACROH2A1, RPLP0, EIF4EBP2, MIMS2, NUDT3, CENPX, THNSL1,
USP5, CYFIP1, GLB1L2, COCH, RBBP7, METTL13, MAGED1, PRKCSH, VDAC2, NUDC, GALNT2, CENPM, ASL, EIF4B, LAPTM4B, PCDHGC3, KLHL12, SIVA1, LOXL2, NUTF2, YWHAH, SP8, IPO4, ALDH1A2, WDR91,
MYCBP, LLGL1, MYD88, MGST1, METTL16, ROBO1, SPRING1, LRIG1, GLYR1, PRPSAP2, GATD3, P3H4, DAG1, MCM5, ATP6V1B2, MGAT4B, NID2, RFLNB, IVD, DAAM1, ISG20L2, SAMD11, B4GAT1, GALNT11, HMGCR,
PEF1, COLGALT1, PACSIN2, DGCR2, MARVELD1, GCN1, SLC47A1, SAE1, LYPLA2, TBC1D9B, NDUFA2, PRKCQ, SH2D4A, NEURL4, XRCC6, AKR1B1, MED16, SORD, ATP13A2, TPM3, SPTLC2, TOMM6, BNIP3L, NXPH4, FZD1,
NDUFA7, APP, MYL6, WDR1, SLC25A10, COX6B1, BMP2, PWP2, ATP1A4, DEAF1, PLS3, MAF, HADHB, LDHB, NUP188, COL2A1, VPS25, ELP6, NRDE2, FLII, TMED8, COX5A, ZNF395, CNNM3, NDRG2,
MTARC1, NCSTN, PTPRF, CKB, ELP5, SALL2, GNAS, ARLN, OXA1L, SHMT1, DCTN1, LRRC20, FAM234A, TBC1D13, LGR5, GLOD4, SGPL1, RPL3, RIMS4, SLC25A1, RFTN1, FOXRED2, ATP5F1A, RPSA, HIBCH,
SLC44A1, TSPAN7, TFDP1, L3MBTL2, DNPH1, PARP1, MPRIP, BTBD7, HOXA6, ALDH18A1, NDUFA10, PPP2R1B, VOPP1, HMGN2, PSD3, PRPF31, AMOT, SKIC8, PCBP2, SLC35B4, URB2, TIMP2, ATP5MF, CHST11, EPHX1,
ASF1B, CENPV, BMP6, GLMP, NSF, DLST, MAP3K6, ACOT1, MYC, CDK2, RPUSD4, PRMT1, TUBA1C, CAMKK2, OXCT1, SOAT2, PA2G4, PLCXD1, PELP1, GALC, PDHB, TUBG1, R3HCC1, GNAI2, COX16,
PPA2, ROBO2, BRK1, SNUPN, TUSC3, VPS50, POLR3B, SLC39A9, NEFM, COL4A2, CSPG5, HOXC4, NEDD8, CS, AHCY, SLC16A9, TM7SF3, RAB40B, RCC1, PODXL, DYNLL1, TMEM97, DOCK5, ATP5MJ, CYBA,
SZRD1, TELO2, ECHS1, SYNJ2BP, NRXN3, ENO1, URM1, CCT7, PRKAG1, MRPS15, PSMB6, SLC19A1, PEBP1, EPHA4, PRDX5, PPP1R3B, NDRG1, TMEM106C, ERMP1, ERG28, UQCR11, PCSK6, NXN, MCM7, PTMA,
TXN2, EIF2AK1, LRRC8B, SV2A, ACO2, IDH1, FZD9, C6orf89, RPS4X, SHPK, APEX1, CAND1, MICU1, UNC45A, PSMC1, WDR81, GPC4, UBL7, SPG21, RAB15, SELENBP1, ATPAF1, HTATSF1, ACVR1B, RPL7A,
SOAT1, NCDN, EIF5AL1, NAGA, CNNM1, THEM6, ZCCHC17, HMGCS1, SIAE, LAMA4, ETFDH, AIF1L, WDHD1, SORBS3, INPP5K, ACTN1, TTF2, TMEM183A, EARS2, PCDH7, NME4, UQCRC1, MRPS27, BLCAP, POFUT1,
MTURN, GNG4, MED11, IFT172, CD59, CDC25B, PSMB5, SLC25A21, DHRS4, DOCK1, SCPEP1, NDUFA6, SLC6A15, GPR176, VANGL1, ZNF512, BACE2, KIAA0930, PIP4K2B, DHX33, TRIM58, HOXA10, SF3A3, SLC10A4, NSDHL,
NNT, ANP32A, SREBF2, PODXL2, FAH, PPM1F, SAMD5, CERCAM, SCO1, AAAS, QARS1, SARAF, ZNF287, TPI1, SLC33A2, NOL12, HOMEZ, PHB1, ITGA4, HSPBP1, MRPL24, NCBP3, LOC112694756, PARK7, MAP2K6,
ADSS2, COPS7A, ATXN10, TSR1, ATP5IF1, TMEM132E, NCAPD2, RNPS1, DHX9, GYS1, SPPL2A, CDCA4, TFIP11, MCM6, CPT2, FXYD6-FXYD2, FGFR2, IPO9, GLCE, PRMT2, TCAF1, ZNF503, MAPK3, USP22, EI24,
NELL2, WDR82, RADIL, POLR2G, NTPCR, CTNS, NUP88, MDGA1, RNF167, GLRX5, FDPS, HSPE1, PLEKHB2, CNTN4, TKFC, CCDC25, DDTL, TMEM164, EEF1A1, ABR, COX7B, HOXA5, PCDH17, FAR2, NIPAL3,
IDI1, TARBP1, HOXC6, ACTN4, ALDH1B1, DHCR24, DHFR, SKIDA1
